Organism: Homo sapiens
Source: Harmonizome dataset LINCS L1000 CMAP Chemical Perturbation Consensus Signatures
Set type: small molecule perturbation
Association: gene-small molecule associations by differential expression of gene following small molecule perturbation
Measurement: gene expression by L1000 assay

Increased expression (1):
- PAN2 (poly(A) specific ribonuclease subunit PAN2)

Gene set: sulfamonomethoxine
